LJP006 LNCAP 24H-GDC-0941-0.37
Homo sapiens, Enrichr library LINCS L1000 Chem Pert

Set type: genes differentially expressed after treatment with a drug or compound
Resource: https://clue.io/

Up-regulated or higher (67):
GABBR1, PLXNA1, SLC15A2, CHI3L1, BANK1, LDOC1, IRF9, SPG7, ME3, WLS, GPX1, IRS2, KLK2, PIP4K2B, PAWR, CLNS1A, RASSF2, AMACR, ZMIZ1, IRF7, MME, TARBP1, BASP1, RBPJ, MSMB,
TRIM22, SFN, PCGF2, MLPH, STON1, KLK3, RGS4, TRIB2, ERBB3, GMPR, PTN, MARCKSL1, KRT6A, NR2F1, ALDH3A2, IFI27, HNRNPD, GJA1, RPL31, SEMA4C, DKK3, WASHC4, HP, SORBS3, CTSH,
TUBA1A, IGF1, KDM3A, NME4, ACP3, EMX2, RARRES2, CANT1, NCOR2, PAK1, SPATA20, CD9, TPP1, MX2, MACF1, EHD3, LGALS8

Down-regulated or lower (118):
- PBK (PDZ binding kinase)
- YKT6 (YKT6 vesicular SNARE protein)
- KIF4A (kinesin family member 4A)
- TYMS (thymidylate synthetase)
- LPL (lipoprotein lipase)
- SPC25 (SPC25 component of NDC80 kinetochore complex)
- CD24 (CD24 molecule)
- RPL39L (ribosomal protein L39 like)
- CCNA2 (cyclin A2)
- NTRK2 (neurotrophic receptor tyrosine kinase 2)
- EIF4EBP1 (eukaryotic translation initiation factor 4E binding protein 1)
- MYBL2 (MYB proto-oncogene like 2)
- KIF11 (kinesin family member 11)
- RHOBTB3 (Rho related BTB domain containing 3)
- ECT2 (epithelial cell transforming 2)
- NEMP1 (nuclear envelope integral membrane protein 1)
- GPX2 (glutathione peroxidase 2)
- RFC3 (replication factor C subunit 3)
- H4C3 (H4 clustered histone 3)
- GTSE1 (G2 and S-phase expressed 1)
- DTL (denticleless E3 ubiquitin protein ligase adapter)
- TACC3 (transforming acidic coiled-coil containing protein 3)
- S100B (S100 calcium binding protein B)
- TTK (TTK protein kinase)
- CENPU (centromere protein U)
- MCM10 (minichromosome maintenance 10 replication initiation factor)
- HELLS (helicase, lymphoid specific)
- TOP2A (DNA topoisomerase II alpha)
- GINS2 (GINS complex subunit 2)
- NEIL3 (nei like DNA glycosylase 3)
- CXCL1 (C-X-C motif chemokine ligand 1)
- CDC6 (cell division cycle 6)
- EZH2 (enhancer of zeste 2 polycomb repressive complex 2 subunit)
- KIF14 (kinesin family member 14)
- GNG11 (G protein subunit gamma 11)
- NEK2 (NIMA related kinase 2)
- CDCA3 (cell division cycle associated 3)
- ATAD2 (ATPase family AAA domain containing 2)
- CEP55 (centrosomal protein 55)
- HMGB2 (high mobility group box 2)
- BUB1 (BUB1 mitotic checkpoint serine/threonine kinase)
- POLE3 (DNA polymerase epsilon 3, accessory subunit)
- NCAPH (non-SMC condensin I complex subunit H)
- DLK1 (delta like non-canonical Notch ligand 1)
- NUSAP1 (nucleolar and spindle associated protein 1)
- GARS1 (glycyl-tRNA synthetase 1)
- OIP5 (Opa interacting protein 5)
- UBE2C (ubiquitin conjugating enzyme E2 C)
- EFEMP1 (EGF-like fibulin extracellular matrix protein 1)
- NAT1 (N-acetyltransferase 1)
- CCNB2 (cyclin B2)
- CXCL5 (C-X-C motif chemokine ligand 5)
- TK1 (thymidine kinase 1)
- NDC80 (NDC80 kinetochore complex component)
- DEPDC1 (DEP domain containing 1)
- UBE2S (ubiquitin conjugating enzyme E2 S)
- PRC1 (protein regulator of cytokinesis 1)
- TSPAN13 (tetraspanin 13)
- ATF3 (activating transcription factor 3)
- H2AZ2 (H2A.Z variant histone 2)
- PSAT1 (phosphoserine aminotransferase 1)
- MTHFD2 (methylenetetrahydrofolate dehydrogenase (NADP+ dependent) 2, methenyltetrahydrofolate cyclohydrolase)
- BIRC5 (baculoviral IAP repeat containing 5)
- EXO1 (exonuclease 1)
- PHGDH (phosphoglycerate dehydrogenase)
- DLGAP5 (DLG associated protein 5)
- ASS1 (argininosuccinate synthase 1)
- STMN1 (stathmin 1)
- MYBL1 (MYB proto-oncogene like 1)
- CDCA8 (cell division cycle associated 8)
- COL15A1 (collagen type XV alpha 1 chain)
- PLK4 (polo like kinase 4)
- RFC4 (replication factor C subunit 4)
- BRCA1 (BRCA1 DNA repair associated)
- MELK (maternal embryonic leucine zipper kinase)
- NIBAN1 (niban apoptosis regulator 1)
- HAT1 (histone acetyltransferase 1)
- NCAPG (non-SMC condensin I complex subunit G)
- TMPO (thymopoietin)
- FOXM1 (forkhead box M1)
- HMMR (hyaluronan mediated motility receptor)
- RRM2 (ribonucleotide reductase regulatory subunit M2)
- CKS1B (CDC28 protein kinase regulatory subunit 1B)
- PTTG1 (PTTG1 regulator of sister chromatid separation, securin)
- KIF18B (kinesin family member 18B)
- RACGAP1 (Rac GTPase activating protein 1)
- KIF15 (kinesin family member 15)
- GATA3 (GATA binding protein 3)
- HJURP (Holliday junction recognition protein)
- CDCA4 (cell division cycle associated 4)
- MKI67 (marker of proliferation Ki-67)
- ASPM (assembly factor for spindle microtubules)
- PIP (prolactin induced protein)
- CCNE2 (cyclin E2)
- CHEK2 (checkpoint kinase 2)
- PLK1 (polo like kinase 1)
- MGP (matrix Gla protein)
- SHCBP1 (SHC binding and spindle associated 1)
- SMC4 (structural maintenance of chromosomes 4)
- AKR1B10 (aldo-keto reductase family 1 member B10)
- CENPA (centromere protein A)
- KIF23 (kinesin family member 23)
- STC2 (stanniocalcin 2)
- GGCT (gamma-glutamylcyclotransferase)
- CDKN3 (cyclin dependent kinase inhibitor 3)
- MAD2L1 (mitotic arrest deficient 2 like 1)
- CDK1 (cyclin dependent kinase 1)
- ANP32E (acidic nuclear phosphoprotein 32 family member E)
- LSM5 (LSM5 homolog, U6 small nuclear RNA and mRNA degradation associated)
- PRIM1 (DNA primase subunit 1)
- CENPF (centromere protein F)
- TPX2 (TPX2 microtubule nucleation factor)
- USP1 (ubiquitin specific peptidase 1)
- CDC45 (cell division cycle 45)
- KIF20A (kinesin family member 20A)
- SLC3A2 (solute carrier family 3 member 2)
- VTCN1 (V-set domain containing T cell activation inhibitor 1)
- ASF1B (anti-silencing function 1B histone chaperone)
